# Glasdegib_SW 1271

Organism: Homo sapiens
Source: Harmonizome dataset Tahoe Therapeutics Tahoe 100M Perturbation Atlas
Set type: drug perturbation
Association: gene-drug perturbation associations by differential expression of gene following drug perturbation
Measurement: gene expression by RNA-seq

Glasdegib perturbation in SW 1271 cell line (Tahoe Therapeutics)

Increased expression (100):
HSP90B1, KCNMA1, HSPA5, DTNA, GBE1, MAP1B, CDCP1, SET, MMP1, CXCL8, NUP58, SLC2A3, NGLY1, IARS1, ASPH, PRELID2, PDIA6, MCL1, KMT2E, CTNNA1, TMEM41B, ZFAND3, CANX, STARD4, P4HA1,
EIF1, P4HB, AGAP1, NPM1, TRA2A, PDIA3, NBAS, PNISR, GARS1, MYO10, ZEB1, ENO1, RPS3, SEC23A, PAPOLA, OGT, POFUT4, KIF5B, TPST1, RPL37A, KTN1, PRKAR1A, EIF4B, INSIG2, POM121,
MAP4K3, ARHGAP21, MYEF2, ARFGEF3, MAP2K1, ITPR2, BTG1, CALR, HSPA9, PGM3, CDH4, TMF1, ZNF638, CLIP4, UBR4, LRRFIP1, FAM13A, DENND1A, LRCH1, PDIA4, HSP90AB1, MAP4K4, LUC7L3, TPD52, FCHO2,
C6orf62, LOC102724023, PPP1CB, MMP10, CAMTA1, SLC38A1, YWHAG, HNRNPDL, SHANK2, HERC3, DIAPH1, HM13, NCKAP1, MARK3, CEP70, N4BP2L2, MYL6, ARF4, NFX1, PRKRIP1, RECQL, ITPRID2, NIPBL, KIF2A, IER3

Decreased expression (100):
GAPDH FNDC3B OSMR ANKRD28 PHLDB2 LDHA SMYD3 LOC112694756 CD44 BASP1 CRIM1 VIM NCEH1 ANXA2 VCL TMSB10 SAMD4A YBX3 MBNL1 ELL2 TOP2A ACTG1 RBM39 SMAD3 NEDD4L
TAS2R14 ATF7IP BCAR3 MAP3K20 DST NALCN DSCAM DIAPH3 ABL2 DYNC1H1 IMMP2L EFNA5 MKI67 SMURF2 GPC6 ARL6IP1 PHF14 SEMA4B SRGAP1 SLC38A2 TBC1D5 MBNL2 WWTR1 ZC3HAV1 EXOC6B
IGFBP3 LPP TMEM123 STARD13 RIGI EPAS1 ITGB1 RAD51B GNAS VMP1 ZBTB38 SPAG9 CENPF TEAD1 JMJD1C BIRC3 KIAA1328 CTNND1 NCOR1 ETS1 PTMA TPM4 ABL1 FMN1 RTN4
FNIP1 EXT1 ARHGEF28 PCNX4 SLC36A4 DNER TUBB4B ARHGEF12 DDX17 PRRC2C IL6ST NUCKS1 PALM2AKAP2 SEMA3C ASXL1 AHNAK ASAP1 SVIL CALM2 IL1RAP NABP1 HNRNPH1 TPX2 G3BP1 TRIO
